Organism: Homo sapiens
Source: Enrichr library Table Mining of CRISPR Studies
Set type: hits from tables of published CRISPR screens

Genes (9):
CD27, CD274, CD40, CD70, CD80, CD86, GALECTIN9, LIGAND, MOLECULE

Gene set: Costimulatory coinhibitory molecules investigated encoding, PMC6662687 (Table1)
Study: PMC6662687
